Gene set: CRCGN013_HEPG2_24H:H06
Species: Homo sapiens
Database: Harmonizome dataset Carcinogenome Chemical Perturbation Carcinogenicity Signatures
Description: methacrylonitrile 1.31 um perturbation at 24 h in HEPG2 (Carcinogenome)
Set type: small molecule perturbation
Association: gene-small molecule perturbation associations by differential expression of gene following small molecule perturbation
Measurement: gene expression by L1000 assay

Increased expression (24):
ABCC5, PEX11A, LCN2, CXCL2, P4HTM, PPARG, CYCS, E2F2, CHN1, DCUN1D4, CIAO3, CEP57, IKBKE, HEBP1, STK10, IKZF1, JADE2, CBR3, FZD7, CEBPD, CDPF1, ANO1, ADAT1, DNMT3A

Decreased expression (14):
TARBP1, DNAJA3, DSG2, PPP2R5E, TSPAN4, NRIP1, ZNF586, FBXL12, DHRS7, TM9SF3, HMG20B, AURKB, NT5DC2, ASAH1
